Set: cefoxitin-2735
Species: Homo sapiens
Database: Harmonizome dataset CMAP Signatures of Differentially Expressed Genes for Small Molecules
Set type: small molecule perturbation
Association: gene-small molecule associations by differential expression of gene following small molecule perturbation
Measurement: gene expression by microarray

Increased expression (95):
CYP2U1 KRT31 BFSP1 MUC6 ASPH C8A GABBR2 PRKACG SLC9A2 H2AC14 MAOA APBB2 FLT4 AASS PRB3 ZNF44 GNRH1 IGLJ3 MRPS18C IGH CTNND1 TAP2 PCOTH FHL1 TMEM212
COL4A3 SPRR1A CHRNA4 HRG FGF21 RBP4 FAM13C CST1 KHDRBS2 PRB1 ANGPT2 GRHL2 HNRNPD RASGRF1 IL1RN STMN3 MYO6 PICK1 LRRTM2 ROBO3 EBF2 GRK4 RAPGEFL1 DAGLA FARP1
CLDN3 CEACAM7 DGCR11 H1-3 BAAT DDX51 GRM8 CCKAR TRIO FGFR2 AFDN IL37 DKKL1 PRUNE2 FOSL2 PTGDS SNED1 PNOC NRG1 TIAM1 SIGLEC8 CD7 PAPOLB PTGER3 HOXD10
PICALM SMR3B ANGPTL2 MET CEMP1 PPP1R2C IGHA1 GJA8 DCLK2 PADI4 RAPSN APBB1IP AMPH AMACR SUPT20H MTSS1 PBOV1 COL8A2 JPH3 WNT8B

Decreased expression (96):
- FCGR1A (Fc gamma receptor Ia)
- OLAH (oleoyl-ACP hydrolase)
- TNFRSF12A (TNF receptor superfamily member 12A)
- PLA2G7 (phospholipase A2 group VII)
- USP6NL (USP6 N-terminal like)
- FKBP9 (FKBP prolyl isomerase 9)
- SLC12A5 (solute carrier family 12 member 5)
- PIN1 (peptidylprolyl cis/trans isomerase, NIMA-interacting 1)
- PIK3R2 (phosphoinositide-3-kinase regulatory subunit 2)
- AMDHD2 (amidohydrolase domain containing 2)
- INPPL1 (inositol polyphosphate phosphatase like 1)
- SLC6A20 (solute carrier family 6 member 20)
- FAM131A (family with sequence similarity 131 member A)
- ZFHX4 (zinc finger homeobox 4)
- IFNAR1 (interferon alpha and beta receptor subunit 1)
- SALL2 (spalt like transcription factor 2)
- CWF19L1 (CWF19 like cell cycle control factor 1)
- SLITRK5 (SLIT and NTRK like family member 5)
- IL11RA (interleukin 11 receptor subunit alpha)
- SLC12A7 (solute carrier family 12 member 7)
- RHOH (ras homolog family member H)
- AZI2 (5-azacytidine induced 2)
- TEC (tec protein tyrosine kinase)
- COL9A2 (collagen type IX alpha 2 chain)
- ZNF225 (zinc finger protein 225)
- NBEA (neurobeachin)
- PLEKHF1 (pleckstrin homology and FYVE domain containing 1)
- C1QTNF3 (C1q and TNF related 3)
- RNF121 (ring finger protein 121)
- INCENP (inner centromere protein)
- URM1 (ubiquitin related modifier 1)
- PPP4R3B (protein phosphatase 4 regulatory subunit 3B)
- TRPS1 (transcriptional repressor GATA binding 1)
- LSP1 (lymphocyte specific protein 1)
- GPR22 (G protein-coupled receptor 22)
- DUSP2 (dual specificity phosphatase 2)
- RNF122 (ring finger protein 122)
- EFNA3 (ephrin A3)
- NUDT18 (nudix hydrolase 18)
- LZTS3 (leucine zipper tumor suppressor family member 3)
- OXCT2 (3-oxoacid CoA-transferase 2)
- CNNM1 (cyclin and CBS domain divalent metal cation transport mediator 1)
- TPM3 (tropomyosin 3)
- SH2D4A (SH2 domain containing 4A)
- RHBDF2 (rhomboid 5 homolog 2)
- PGGHG (protein-glucosylgalactosylhydroxylysine glucosidase)
- COLQ (collagen like tail subunit of asymmetric acetylcholinesterase)
- GNG7 (G protein subunit gamma 7)
- TESMIN (testis expressed metallothionein like protein)
- F13A1 (coagulation factor XIII A chain)
- MICALL2 (MICAL like 2)
- GK3 (glycerol kinase 3)
- MAGEH1 (MAGE family member H1)
- MVP (major vault protein)
- C8orf44 (chromosome 8 putative open reading frame 44)
- CES3 (carboxylesterase 3)
- MBTPS2 (membrane bound transcription factor peptidase, site 2)
- NBR2 (neighbor of BRCA1 lncRNA 2)
- ZNF34 (zinc finger protein 34)
- CRYGC (crystallin gamma C)
- HDAC7 (histone deacetylase 7)
- PDK4 (pyruvate dehydrogenase kinase 4)
- LGALS4 (galectin 4)
- LRIG2 (leucine rich repeats and immunoglobulin like domains 2)
- SERPINI2 (serpin family I member 2)
- INO80D (INO80 complex subunit D)
- DHRS11 (dehydrogenase/reductase 11)
- DRC9 (dynein regulatory complex subunit 9)
- SYCP2 (synaptonemal complex protein 2)
- ENTPD7 (ectonucleoside triphosphate diphosphohydrolase 7)
- ZNF492 (zinc finger protein 492)
- VN1R1 (vomeronasal 1 receptor 1)
- WASF3 (WASP family member 3)
- ZNF480 (zinc finger protein 480)
- ZNHIT2 (zinc finger HIT-type containing 2)
- SPR (sepiapterin reductase)
- MICOS10P1 (MICOS10 pseudogene 1)
- TMEM209 (transmembrane protein 209)
- ERO1B (endoplasmic reticulum oxidoreductase 1 beta)
- GCH1 (GTP cyclohydrolase 1)
- C21orf91 (chromosome 21 open reading frame 91)
- NINJ2 (ninjurin 2)
- SLC1A3 (solute carrier family 1 member 3)
- EGR3 (early growth response 3)
- MAB21L1 (mab-21 like 1)
- GTF2IRD1 (GTF2I repeat domain containing 1)
- RTL8A (retrotransposon Gag like 8A)
- EXOSC1 (exosome component 1)
- CBX7 (chromobox 7)
- SLC35F6 (solute carrier family 35 member F6)
- ANKH (ANKH inorganic pyrophosphate transport regulator)
- GDPD3 (glycerophosphodiester phosphodiesterase domain containing 3)
- ARMCX4 (armadillo repeat containing X-linked 4)
- ADAMTS1 (ADAM metallopeptidase with thrombospondin type 1 motif 1)
- RETN (resistin)
- KANSL1L (KAT8 regulatory NSL complex subunit 1 like)
